Organism: Rattus norvegicus
Source: Enrichr library DrugMatrix
Set type: genes differentially expressed in rat or human cells and tissues after a compound
Resource: https://ntp.niehs.nih.gov/drugmatrix/

Up-regulated or higher (383):
Oplah, Cox18, Csde1, Psme2, Etnk1, Pts, Oas1k, Slco1a8, Pnpla2, Plekhb2, Egf, Ldhal1, RGD1564906, Epcam, Calb1, Arhgap39, Rsad2, Nherf1, Rela, Arl2bp, Adamts1, Cdc42, Map2k1, Lypla2, Tsn,
Tdrd7, Cldn3, Osbpl9, Ctbp1, Slc25a10, Gclm, Cx3cl1, Slc3a1, Adhfe1, Crtap, Amhr2, Gstp1, Rps11, LOC690109, Serp1, Mrps35, Pam16, Fahd1, Gars1, Ranbp1, Ppfibp1, Wls, Osgin1, Stau1, Sdhb,
Fbp1, Psat1, Ppp1cb, Tmem167b, Gabarap, Dgat2, Cyp2e1, Bckdk, Cryab, Atp6ap2, Anpep, Tgm2, Aadat, Ip6k1, Stat3, Sumo3, Ezr, Nme1, Dynll1, Fbxw5, Slc35e3, Pggt1b, Gal, Pyroxd2, Ptgds,
Glmp, Trex1, Sult1a1, Hnmt, Rpl10, Swi5, Atp5po, Acadm, Pcsk6, Clta, Trpc4ap, Dio1, G0s2, Eif5, Mfn2, Slc6a18, Podxl, Cdo1, Septin4, Tollip, Gucy1b2, Eef1g, Sdcbp, Hspa5, Dcakd,
Spp1, Mtmr6, Hsd11b2, Bckdhb, Macir, Ehd1, Pdia3, Cmpk2, Usp18, Cnp, Rab11a, Slc25a4, Trim35, Clcnka, Plau, Ctdsp1, Aspg, Clk2, Zfp36l1, Acaa1b, Rraga, Prss8, Sec22b, Cndp1, Bkgd,
Shisa5, Sod1, Fam111a, Ahcy, Acaa2, Ap2m1, Lrpap1, Ppp2cb, Vamp2, Cmtr1, Glul, Jade1, Kiaa1191, Eef1b2, G6pc1, Hnrnpk, Tsc22d1, Rpl10a, Pgk1, Lgals3bp, Eif4g2, Nsf, Slc9a3, Rpl23, Snx3,
Dab2ip, Cyp7b1, Cdv3l1, Cltrn, Gclc, Ibsp, Amfr, Gar1, Minpp1, Copa, Mdh1, Atp6v1a, Stat2, Kctd6, Gsta2, Aldh6a1, Adam10, Gstm1, Gsta3, Smad5, Mbtps1, Fabp4, Sod2, Cela1, Cox5a, Rnf114,
Echs1, Tprg1l, Adh1c, Nsmce2, Cxcl10, Enpep, RGD1309362, Ftcd, Cyp51, Rock2, Gstt3, Smpd1, Ndfip1, Pcbp1, Sp110, Tram1, Tst, Psmd2, Tep1, Spp2, Itgb1, Hao2, Manba, Slc37a4, Oasl,
Ccdc47, Igsf11, Bri3, Hk1, Ifit3, Stat1, Myh9, Tpp1, Gbp2, Sec31a, Tns1, Fhl1, Arf4, Micos10, Itm2c, Ppp1cc, Tff3, Nnt, Nrep, Slc7a7, Bex3, Stard7, Nudt16l1, Abhd14b, Gpx3,
C1qbp, Btbd2, Cycs, Esd, Adi1, Id3, Npc2, Rpl6, Rbm8a, Samd9, Ube2l6, Gp2, Thada, Slc25a30, Rack1, Gatm, Dusp7, Ewsr1, Fbxo7, Helz2, Csad, Srsf5, Slc25a33, Ifit2, Ppp2ca,
Mif, Canx, Odc1, Pllp, Mrpl52, LOC103690178, Msh2, Vdac2, Arl1, Akr7a3, Unc93b1, Rnpep, Pkig, Ifit1, Pgam1, Hnrnpf, Ldha, Ephx1, Cxxc5, Ucp1, Sdhd, Sult1c2a, Ybx3, Wsb2, Dstn,
Tmed2, Sparc, Nedd4, Hsbp1, Umod, Comt, Irf7, Dst, Coa5, Ak2, Acta2, Farp2, Slc38a2, Igfbp3, PTHR1, Ppp2r1b, Slc25a3, H1f0, Slc7a12, Arid2, Agrn, Xpo7, Sec11a, Slc22a2, Cyp4f6,
Pck1, Mogs, Snw1, Slc27a2, Acss2, Sptlc1, Ca3, Sf3b2, Adss2, Atp5f1a, Ldhb, Pdgfa, Tpt1, Klk1b3, Anxa5, Kdelr1, Mccc1, Folr1, Lmbrd1, Rps8, Adcy3, Cyp4a8, Ndufb5, Sptbn1, Gnb1,
Cdh1, Akap17a, Npm1, Wdr1, Grn, Fmo1, Chpt1, Lamp1, Atp5pb, Uap1l1, Bzw1, Pebp1, Dmgdh, Alad, Napa, Pah, LOC120102456, Hbs1l, Rheb, Fat1, Rbm10, Irf9, Pth2r, Ctsl, LOC302085,
Kcna2, Rbpms2, Sypl1, Degs1, Ggh, LOC100910973, Abhd17c, Pttg1ip, Furin, Calm3, Dpp4, Slc3a2, Rarres2, Tcp1, Tspan8, Sostdc1, Igfbp5, Cltc, Lrp2, Ces1c, Copb2, Ivns1abp, Upb1, Rfk, Rps6,
Ddx27, Ubqln1, Mrfap1, Cd63, Uso1, Atp5mc3, Pnp

Down-regulated or lower (217):
Acadl, Acat1, Acsm2, Acy1, Adora3, Agtrap, Akr1a1, Alcam, Anxa1, Aspa, Atp1b1, Atp2b1, Atp5f1d, Atp5mc1, Atp6v0b, Atp6v1f, Baat, Babam2, Bdh2, C18h18orf32, Calml4, Capn15, Ccl6, Cd74, Cdc50a,
Cdip1, Chchd3, Chst10, Cmbl, Cnot8, Col6a3, Cope, Copz1, Cox14, Cpeb4, Crat, Crb3, Crym, Cryz, Cstb, Ctsh, Cul3, Dapk1, Dcxr, Ddc, Decr1, Defb1, Dnaja2, Dnajc15, Dnpep,
Dram2, Dus1l, Echdc2, Emc10, Emc3, Eps8, Espn, Fth1, Fxyd2, Gadd45gip1, Gc, Gchfr, Ghdc, Gldc, Glod5, Glyatl2, Gnpnat1, Grhpr, Grpel1, Hadh, Hadhb, Hoga1, Hrg, Hspa8, Iah1,
Icam2, Inhbe, Inmt, Kgd4, Khk, Kifc1, Kmo, Kmt2b, Kmt5a, Lage3, Lamp2, Lamtor2, Laptm4b, LOC682217, Luc7l2, Lyz2, Macrod1, Marcks, Mcrip2, Med1, Mmp2, Mmp9, Mpc1, Mpp1, Mrpl15,
Mrpl16, Mrpl32, Mrpl43, Mrpl53, Mrpl9, Mrps23, Mrps25, Mrps33, Mrps5, Mrps7, Msrb1, Mtarc2, Mxd4, Naxd, Ncbp1, Ndrg1, Ndufb8, Nlgn2, Nme2, Nptxr, Ntmt1, Nubp1, Pabir1, Palm2akap2, Pdcd6ip,
Pecr, Pfdn1, Pfdn5, Pgcka1, Phb2, Plbd2, Polr2f, Pop5, Popdc2, Ppp4r3a, Prc1, Prodh2, Prph, Prxl2b, Psma4, Psma6, Psmb4, Psmb7, Psph, Rab17, Rab29, Rab5a, Rab5if, Ran, Rbbp7,
Rbis, Rbm39, Rbp1, Retsat, RGD1565157, Rhoc, Rnaset2, Rnls, Rpl12, Rpl32, Rpl35a, Rpl39, Rpp14, Rps10, Rps17, Rps19, Rps3a, Rpsa, RT1-Da, S100a16, S100a4, Sar1b, Sars1, Sat2, Scn4a,
Scnm1, Scoc, Selenof, Selenoh, Selenop, Selenow, Serf2, Sert1, Skap2, Slc22a12, Slc22a18, Slc25a45, Ssr2, Stn1, Stt3b, Sub1, Tacr1, Tagln, Thnsl2, Tmed7, Tmem205, Tmem223, Tmem256, Tmem50a, Tnc,
Tpcn1, Trappc1, Ttc1, Tuba1b, Tubb4b, Txn1, Tyrobp, Uba2, Ubl3, Ugdh, Uqcc2, Uqcrc2, Urod, Use1, Vps29, Vps51, Yipf1

Gene set: Prednisolone-184 mg/kg in Water-Rat-Kidney-1d
